# A549 SIRTINOL 1ΜM 24H

Organism: Homo sapiens
Source: Enrichr library Sciplex Drug Perturbation Signatures 2025
Set type: genes differentially expressed after treatment with a drug or compound
Resource: https://jaspar.elixir.no/

Up-regulated or higher (499):
ABHD2, ABHD3, ACACA, ACLY, ACTG1, ACTN4, ACTR10, ADAM9, AFG2A, AGAP1, AGR2, AHCY, AHNAK2, AKAP12, AKR1B10, AKR1C3, ALDH3A1, ALG8, ANAPC11, ANK3, ANKIB1, ANKRD26, ANO6, ANXA1, AP1S3,
AP2A1, AP2B1, APEX1, ARB2A, ARFGEF1, ARHGAP11B, ARHGAP35, ARHGEF12, ARNT2, ARPC3, ARPC4-TTLL3, ARTN, ASPH, ATAD2, ATF5, ATF7IP2, ATG10, ATP1A4, ATP2B1, AUP1, BASP1, BAZ1B, BBS4, BCKDHB, BCL2L1,
BFAR, BNIP3L, BPTF, BRI3BP, BSG, BUD23, CABIN1, CALR, CALU, CAMKMT, CAPRIN1, CAPZB, CARHSP1, CATSPERB, CAV1, CBX1, CCAR1, CCDC138, CCDC14, CCNI, CCT3, CD151, CDC42BPB, CDCA4, CDH2,
CDK13, CEACAM6, CELSR1, CENPT, CHD1, CHMP4B, CIAPIN1, CLASP1, CLINT1, CLNS1A, CLPTM1, CLU, CMTM6, CNOT10, COL18A1, COL4A2, COPE, COPZ1, CORO1C, COX8A, CPEB2, CRADD, CSE1L, CSRP1, CTCF,
CTSD, CUEDC1, CWC27, CYTH2, DCAF6, DCBLD2, DDTL, DEAF1, DENND1A, DENND4C, DENR, DERA, DGKG, DHDDS, DIAPH2, DIDO1, DIPK1A, DNAJC11, DNAJC16, DNAJC3, DNM3, DNMBP, DOCK5, DPEP3, DRAP1,
DSG2, DSPP, DST, DSTN, ECHS1, EIF4G2, ELF3, ELMOD3, ELOF1, ELOVL5, EMC3, ENAH, ENO1, EP400, EPB41L1, ERBIN, ERLIN1, EXT1, FADS2, FAF2, FANCI, FAT1, FAU, FBL, FBXW7,
FKBP4, FLOT2, FNDC3B, FOXN2, FTH1, FTL, FXYD5, FZR1, GALNT10, GANAB, GAPDH, GAREM1, GATD1, GDE1, GFUS, GMPS, GNB1, GNG5, GNPDA1, GOLGA8B, GPRC5A, GPS1, GPX2, GRK5, GSK3B,
GTF2I, GTF3C1, GTSE1, HECW1, HERC1, HMGA1, HMGB1, HNRNPU, HOMER2, HSP90B1, HSPA5, IDH1, IER5L, IGSF11, IL13RA1, IMMP2L, IMMT, IMPA2, INO80D, INTS2, IREB2, IRF2BP2, ITGA3, ITGA6, ITGB1,
ITGB4, ITGB5, ITPR2, IWS1, KANSL1, KDELR1, KDM2A, KHSRP, KIAA0319L, KIAA0753, KIAA1549, KIF14, KLHL5, KMT2A, KNOP1, KRCC1, KRT18, KRT8, KTN1, L2HGDH, LAMP1, LAPTM4A, LARS2, LCOR, LDHA,
LGR4, LIN28B, LMNB2, LNPEP, LRP1B, LRP8, LYPLA1, MAN1A2, MAP3K20, MAP7, MAPK1, MAPKAP1, MARCKSL1, MARK2, MAST2, MASTL, MAZ, MBD4, MBD5, MCFD2, MCPH1, MED27, MFGE8, MGST1, MIA2,
MLF2, MOSMO, MPC2, MPRIP, MRPL12, MRPL13, MSI2, MSRB3, MUC5AC, MYBBP1A, MYH9, MYO18A, MYRF, NAA20, NACA, NACC2, NAT10, NCOR2, NDUFA10, NDUFAF6, NIPSNAP2, NONO, NPPC, NPTN, NQO1,
NR2C2, NR2F1, NR2F6, NR5A2, NRCAM, NRP1, NSD3, NSDHL, NTN4, NUAK2, NUMA1, NUP98, OBI1, OS9, P4HB, PAICS, PALS1, PARD3, PBRM1, PBX1, PCDH9, PCDHGA5, PCNP, PCYOX1, PDGFD,
PDIA6, PDLIM5, PDS5A, PELP1, PHAX, PHF12, PHGDH, PHIP, PHLPP2, PHPT1, PHYH, PIGF, PIK3CB, PIR, PITPNC1, PKM, PKN2, PLD5, PLEC, PLEKHB2, PLP2, PNKP, POLR2D, PON3, PPIB,
PPP1R21, PPP2CB, PPP2R5E, PPP3CA, PRKAR2A, PRKCA, PRKCE, PROCR, PRR14L, PRRC2B, PRRC2C, PRSS23, PSMC4, PSMF1, PTDSS2, PTGES3, PTMS, PTPN2, PTRH2, PUM1, PVR, RAB40C, RABGAP1L, RALY, RBM5,
RC3H2, RDX, RGPD1, RHOA, RHOC, RIPK1, RNF213, RNF217, RNPS1, RPAP3, RPL12, RPL14, RPL15, RPL18, RPL26, RPL27A, RPL30, RPL32, RPL37A, RPL39, RPL8, RPLP0, RPLP1, RPLP2, RPS10,
RPS14, RPS16, RPS19, RPS2, RPS24, RPS29, RPS8, RRBP1, RTN3, RTN4, RUSF1, RUVBL2, S100A10, S100A4, SAPCD2, SBNO1, SCAMP3, SCD, SCGB2B2, SCN9A, SEC11A, SENP1, SERBP1, SETD2, SF3A3,
SF3B2, SF3B3, SHLD2, SIK3, SIPA1L3, SLC1A5, SLC25A3, SLC27A2, SLC2A6, SLC31A1, SLC38A6, SLC41A2, SLC75A1, SLFN5, SMYD3, SNRNP70, SNRPA, SNRPB, SPATS2, SPRED2, SPTLC2, SRSF4, SSR1, SSR2, STAU2,
STRN, STX16, SUSD1, SUZ12, SYNE2, SYNGR2, TAF15, TANC2, TAPT1, TARBP1, TBC1D1, TBC1D5, TGOLN2, TK1, TKT, TMEM131, TMEM164, TMEM97, TMOD3, TMSB10, TMTC2, TMTC3, TMX2, TOM1L1, TOMM20,
TOP1, TPGS2, TPM2, TPT1, TRAP1, TRERF1, TRIM33, TRIM56, TSC2, TTLL10, TUFM, TXNRD1, TYW1B, UBAP2, UBB, UBC, UBL4A, UBTD2, UBTF, UNK, URM1, USP40, USP7, UTRN, VCL,
VEZT, VIM, VPS13A, VPS4B, VTI1A, WAC, WDHD1, WDR41, WDR59, WIPF2, XPO1, XRCC6, YBX3, YTHDF2, YWHAG, YWHAZ, ZBTB41, ZC3H13, ZC3H3, ZDHHC20, ZFC3H1, ZFHX3, ZMIZ1, ZSCAN5A

Down-regulated or lower (499):
ABCA3, ABCC1, ABCC2, ABCC3, ABCC4, ABL1, ABLIM1, ABTB3, ACBD6, ACSL3, ACYP2, AGFG1, AGO3, AHI1, AK1, AKAP13, AKAP9, AKR1C2, ALDH1A1, ALPK2, AMBRA1, ANKRD27, ANKRD28, ANKRD44, ANO10,
ANXA2, ANXA4, APP, AQR, ARFGEF3, ARHGAP26, ARHGAP5, ARHGEF28, ARID1A, ARID2, ARL6IP6, ARRB1, ASAP1, ASCC3, ASH1L, ATAD2B, ATE1, ATL2, ATP11C, ATP1B1, ATP1B3, ATP5F1B, ATXN1, ATXN3, AUTS2,
AVL9, B4GALT5, BAIAP2L1, BAZ1A, BBX, BCAT2, BCL11B, BICC1, BICD1, BICRAL, BIRC6, BMPR1B, BMPR2, BNIP2, BOD1L1, BRIP1, C5, CA12, CAB39, CACNA1D, CACNA2D1, CALM1, CARNMT1, CASK, CCDC88A,
CCNY, CD63, CD99L2, CDC42BPA, CDC50A, CDK12, CDR2, CELF1, CEMIP2, CENPE, CENPF, CEP95, CERS6, CHD3, CHD9, CHML, CHST11, CLMN, CLTC, CMTM4, CNOT4, CNTNAP3, CNTNAP3B, COA1, COL5A2,
COMMD10, CP, CPEB4, CPNE4, CPNE8, CSGALNACT1, CTBP2, CTNNA1, CTNNB1, CTNND1, CUL5, CUX1, CWF19L1, CYB5B, DDX17, DHX34, DHX37, DIAPH3, DIP2A, DLGAP4, DOCK10, DOCK4, DTNB, DUSP4, DYNC1H1,
ECE1, EDN1, EEF1D, EFNA5, EGLN1, EHBP1, EIF1, EIF4G3, EML4, EPB41, EPC1, ERBB3, ERC2, ERCC6L2, ERRFI1, ESCO1, ETFA, EVA1C, EXOC6, EXOC6B, EYA3, EZR, FAF1, FAM107B, FAM114A1,
FAM13A, FAM222B, FBXL17, FBXL20, FCGBP, FCHO2, FERMT2, FHIT, FLOT1, FMNL2, FN1, FOXP1, FRMD3, FUT8, FYCO1, GALNT1, GARRE1, GART, GCC2, GCNT3, GDNF, GGNBP2, GIPC1, GLG1, GLIS3,
GNB5, GOLGA4, GOLGB1, GOLM2, GOLPH3, GPC6, GPCPD1, GPHN, GPR39, GRAMD1A, GRAMD1B, GRID1, GTF2IRD1, GULP1, HDAC8, HDGF, HDLBP, HIPK2, HM13, HSPB1, IARS1, ICE2, IGF2BP1, IGF2BP2, IGF2BP3,
IL1R1, ILKAP, INTS10, IST1, ITSN1, ITSN2, JAG1, JMJD1C, KANK1, KAT6B, KCTD1, KDM4C, KDM5B, KDM5C, KDM6A, KHDC4, KIF5B, KRIT1, KSR1, KYNU, LIMD1, LIPH, LITAF, LLGL2, LOC112694756,
LPGAT1, LRMDA, LRPPRC, LRRFIP1, LRRK2, LSM14A, LTBP1, LUC7L3, LYRM4, MAML3, MAP1B, MAP2K4, MAP4K3, MAP4K5, MAP7D2, MAPK1IP1L, MAPK6, MAVS, MBTPS2, MCU, METAP2, MGLL, MICU1, MICU2, MKLN1,
MLLT10, MLLT3, MLXIP, MORF4L1, MPG, MPZL1, MRPS18B, MTCL1, MTUS1, MYADM, MYO19, MYO1B, MYO5A, MYO9A, NBEA, NBEAL1, NCEH1, NCKAP5, NCOA3, NDUFAF2, NEBL, NEDD9, NEO1, NF1, NFATC2IP,
NFE2L2, NFIA, NINL, NLK, NOL9, NPAS2, NR2F2, NR6A1, NRG1, NT5C2, NUCKS1, NUDCD3, NUP88, OPHN1, OSBPL8, OSBPL9, P3H4, PABPC1, PACS1, PAFAH1B1, PALLD, PAN3, PARD3B, PATJ, PCDHB16,
PCED1B, PCSK6, PDCD6IP, PDE1C, PDE3A, PDE4B, PDE4D, PDE6D, PDE7A, PDE7B, PDE8A, PDIA3, PDXDC1, PHACTR2, PHKB, PIK3C2A, PIP5K1A, PKP4, PLCB1, PLCE1, PLCXD3, PLEKHA6, PMEPA1, PPHLN1, PPM1D,
PPP1R9A, PPP2R2A, PPP2R5A, PPP4R1, PPP4R3A, PRAG1, PRKAA1, PRKAG2, PRKD2, PSD3, PSEN1, PSMA5, PSME4, PTGR1, PTPN12, PTPRA, PTPRK, PTPRM, R3HDM1, RAB1A, RAB6A, RALGAPA2, RAP1GDS1, RAPH1, RBFOX3,
RBM25, RBM47, RBMS1, RBPMS, RC3H1, REEP3, RERE, REST, REV3L, RGS12, RGS17, RHBDD3, RHPN2, RNASEH1, RND1, RNF130, RNF145, RNF149, RNF216, RNF34, ROCK2, RORA, RPL19, RPL31, RPL38,
RPL7A, RPS6KB1, RSF1, RSL1D1, RSL24D1, SBF2, SCAF11, SCN8A, SEC23IP, SEC24B, SECISBP2, SENP6, SEPTIN6, SERPINE1, SFXN1, SH3RF1, SHANK2, SIPA1L1, SLC17A5, SLC23A1, SLC25A2, SLC35B4, SLC35F3, SLC39A9, SLC4A7,
SLC7A5, SLC7A7, SLC9A7, SMAD2, SMG6, SMOC1, SMURF1, SNX25, SOS1, SP3, SPAG9, SPECC1, SQSTM1, SRSF11, SRSF7, ST3GAL2, STAT6, STAU1, STK24, STYXL1, SUMF1, SUMO2, SUPT5H, SVIL, TACC2,
TALDO1, TANC1, TAOK1, TAOK3, TATDN1, TBC1D8, TBCA, TBL1X, TCF7L2, TCP11L1, TEX2, TFCP2, TFPI, TGIF1, THOC2, THRB, THSD4, THSD7A, TIAL1, TLE1, TLK1, TLK2, TMCO1, TMEM123, TMEM165,
TMEM65, TMX4, TNFRSF10B, TNKS, TNPO1, TNRC18, TNRC6B, TOP3A, TPCN1, TPM3, TRPC4AP, TRPM7, TSEN2, TTC17, TTC28, TTC39B, TUBA1B, TXNDC11, UBE3D, UBXN7, UGDH, UPF2, USP3, USP32, USP34,
USP48, USP53, UVRAG, VMP1, VPS35L, VPS53, WDPCP, WDR44, WDR45, WIPF1, WWOX, XIAP, YAF2, YAP1, YME1L1, YWHAQ, ZBTB1, ZBTB20, ZCCHC8, ZFAND6, ZNF609, ZNRF3, ZSWIM6, ZZEF1
